Set: 14d NFZ
Species: Rattus norvegicus
Database: Enrichr library TG GATES 2020
Set type: genes differentially expressed in rat or human cells and tissues after a compound
Resource: https://toxico.nibiohn.go.jp/english/

Genes (169):
Slc35d2, Cdc50b, Ppp5c, Slc22a8, Rnf19a, Akr1b7, Bdh2, Anapc2, Cdkn3, Dnajc12, Hsd17b2, H6pd, Tkfc, Adh4, RT1-T24-4, Crem, Sesn2, Inhba, Lox, Xbp1, Nop2, Ptgis, Cyp17a1, Slc46a1, Rcan2,
Nox4, Gulo, Rbm39, Trim5, Gstt3, Hspb8, Pmm2, RT1-S3, Mup4l1, Sars1, Col4a5, Ca2, Trim25, Bhlhe40, LOC100912093, Hamp, Cpt2, R3hdm2, Il33, Aldh1a1, MUP8, Socs2, Akr7a3, Ugt2b34l1, Psmd14,
Trak1, Gsr, Fbxl17l1, Olr59, Poteml2, L3hypdh, Cyfip2, Gsta3, Obp3, Tra2a, Phtf1, Lrrn4, Cdc20, Lipa, Rt1-ec2, Ca3, Abhd2, Prlr, Apoa4, Crybg2, Ugt2b1, Kiaa0040, Mrpl47, Cdk2ap2, Tardbp,
Mcm4, Col6a3, Zfp68, Tuba4a, Snrnp25, Slco1a6, Extl1, Ndufaf4, Slc16a10, Ahsa1, Hddc3, Hirip3, Slc25a25, Ccnl2, Pla2g12a, Zfp958l1, Cct6a, Ier2, Psph, Nr3c1, Grtp1, Ddah1, Abcc8, Prcp, Ccnb2,
Ppid, Zdhhc23, Cryl1, Pxmp4, Mcm6, Dap, Ttbk2, LOC501038, Chmp4c, Pklr, Hao2, Cpt1a, Glyatl2, Akr1c3, Slc7a5, Sgk1, Col14a1, Zfp354a, Ifit1, Atxn7l1, CRXOS, Ccnb1, Tfrc, Cmtm6, Mdfic,
Atg10, Foxo3, Timm21, AMD2, Pf4, Hsdl2, Manba, Grem2, Gclc, Neu2, Omd, Ip6k2, Ppp2r1b, Mvk, Dact2, Fmo5, Cacybp, Decr1, Cdk1, Ltc4s, Ech1, Ankhd1, Ube2c, Syne2, Fam151b,
LOC102553917, Onecut1, Tubb2a, Klf9, Fam111a, Ect2, mt-Co1, Jpt2, Pgp, Scd, Adora2b, Trim24, Apbb3, Acot4, Pik3c2g, Mcrip2, Egr1, Adh1c, Fbxo46
